Gene list: UGCG
Species: Homo sapiens
Database: Harmonizome dataset CM4AI KOLF21J CRISPRi Gene Perturbation Atlas
Description: UDP-glucose ceramide glucosyltransferase. This gene encodes an enzyme that catalyzes the first glycosylation step in the biosynthesis of glycosphingolipids, which are membrane components containing lipid and sugar moieties. The product of this reaction is glucosylceramide, which is the core structure of many glycosphingolipids. [provided by RefSeq, Dec 2014] (NCBI Entrez Gene Database, 7357)
Set type: gene perturbation
Association: gene-gene perturbation associations by differential expression of gene A following perturbation of gene B
Measurement: gene expression by RNA-seq

Increased expression (208):
CDH17, CRYBA1, SERPIND1, RHOXF2, FBXO40, BFSP2, HTR6, ZNF534, GNG13, SMLR1, HRH4, C7orf57, SPAG8, CCDC87, MORC1, NYX, PRG2, NANOS2, ANGPTL3, ZC2HC1B, LPA, SCNN1G, SIRPB2, ADAD2, ADH1C,
CARD16, KCNJ5, TKTL1, AKR7L, TMEM176B, SKOR2, GIMAP4, TCAF2, BTBD19, RNASE9, FGF7, KIAA1755, MRGPRX2, LYPLA2, MAS1, SPACA5, BMP3, FAM216B, HBZ, WNT8B, CORO6, KIF2B, ACVRL1, PPIAL4G, DHRS9,
CHADL, COXFA4L2, NFILZ, SOFU1, H2BC3, CLXN, DERPC, SQOR, NIBAN2, MCHR2, DNAAF6, ARMH2, FAM90A12, CIROZ, LY6S, TBC1D3I, PRRT1B, CTXND1, H4C14, TRIM75, TYROBP, FFAR1, ASB11, CATSPER3, PRB4,
OAS2, OR2A2, LOC124905976, SLCO1B3, NHLRC1, PLEKHG7, SCRT1, SCRT2, PDF, WDR64, FOXC1, DDIAS, ABCA8, GATA3, KL, PDZK1IP1, SLFN11, ICAM2, CHST5, CCDC27, MAB21L2, CLEC4D, PKDREJ, ADAM2, ANKRD60,
C11orf91, C18orf63, CT55, MRGPRE, ZSCAN4, LRRC43, EBF2, NACA2, APOD, CAV1, LRRC32, URAD, FOXE3, COX7B2, MZB1, TRIML1, KCNA1, HNRNPAB, SLC6A20, OR14J1, DLX3, GSTA1, AGAP2, SLC4A1, PRR35,
HLA-DQA1, HK3, KIAA1217, HOPX, DMRT1, ISLR, OR14K1, ANXA1, OR4M2, ANGPTL6, ANGPTL5, VTCN1, LRRC74A, CD80, TGM7, ATP6V0D2, CCNO, SLC38A11, ACKR2, POLM, NUTM2A, FUT6, TBC1D28, WDFY4, MROH2A,
NLRP9, FSTL1, FLI1, KLK5, C9orf43, SCIN, UNC93A, C1orf116, TRIM22, TTC21B, CBX1, ZNF664, SNRPN, MSX2, HIC1, BTBD16, POU3F2, CLCF1, COA8, GPBP1L1, GOLGB1, GSTM4, SASH1, PPP6R3, UBE2M,
ZBED4, COMP, RAPSN, NEU4, FAM81B, LCA5, C14orf132, SIX4, TP53I3, AKAP17A, PRDM4, LOXL2, BRMS1, GLYATL1, SERPINA10, SLC6A6, TMEM220, BAG3, C11orf98, HSPA14, CC2D2A, GRB10, HSPA5, MEST, TMEM242,
TAGLN, ZNF471, RPS27A, PIK3R1, BDNF, CHD2, UVSSA, UCHL3

Decreased expression (89):
UGCG GYPB ACTA1 PTGER3 PLAAT4 RIMBP2 CYP2E1 UBA7 B3GNT8 TPPP HELZ2 ASCL5 CDCP2 MITF PARP3 TEPSIN ALDOB C9orf78 BDKRB1 HAL TIMM21 TBX3 SPMIP10 GOLGA6L4 CLDN5
ARHGDIB KCNK15 FOXJ2 FBXO39 CCNI2 AKR1B15 DQX1 ANKRD61 TBC1D12 FSHR NIT1 C3orf62 GSDMA KCNJ11 ZNF777 MAP4K4 POP1 C11orf52 PPIH SFI1 BOD1L1 LAMA3 BICRAL RYR2 NPAS2
DACH2 CACNA1I GAGE10 NECTIN4 SLC10A1 FBXW5 MRTFB SPMIP8 ANKRD63 C2orf80 ADGRD1 CCDC169 TNS2 SUPT3H ZFP1 PLEKHF2 C8orf88 TVP23C GPATCH2L STAU1 PRMT2IP DGCR8 INTS15 LRRFIP1 GJA5
LRRC66 SYT11 HTR1D RILP MCCC1 SOX10 MARCHF8 NOM1 TRDMT1 CYP2B6 ZNF540 TTF1 TSSC4 RNH1
